# BE-07-IS45_0.01uM

Organism: Homo sapiens
Source: Harmonizome dataset NIBR DRUG-seq U2OS MoA Box Gene Expression Profiles
Set type: drug perturbation
Association: gene-drug perturbation associations by differential expression of gene following drug perturbation
Measurement: gene expression by RNA-seq

Dose=0.01uM, Antalarmin, CRHR1 antagonist targeting CRHR1 (Novartis, 177990)

Increased expression (1):
- HRH3 (histamine receptor H3)

Decreased expression (37):
- STX10 (syntaxin 10)
- ZFAND2B (zinc finger AN1-type containing 2B)
- C8orf33 (chromosome 8 open reading frame 33)
- MCAT (malonyl-CoA-acyl carrier protein transacylase)
- SRSF9 (serine and arginine rich splicing factor 9)
- FZR1 (fizzy and cell division cycle 20 related 1)
- REEP4 (receptor accessory protein 4)
- LRFN4 (leucine rich repeat and fibronectin type III domain containing 4)
- SLX1B (structure-specific endonuclease subunit SLX1B)
- YBX1 (Y-box binding protein 1)
- HMGCL (3-hydroxy-3-methylglutaryl-CoA lyase)
- RPAP1 (RNA polymerase II associated protein 1)
- WBP1 (WW domain binding protein 1)
- BAK1 (BCL2 antagonist/killer 1)
- KHSRP (KH-type splicing regulatory protein)
- NME3 (NME/NM23 nucleoside diphosphate kinase 3)
- ZNF740 (zinc finger protein 740)
- FAM20C (FAM20C golgi associated secretory pathway kinase)
- SHMT2 (serine hydroxymethyltransferase 2)
- MEPCE (methylphosphate capping enzyme)
- COPG1 (coat protein complex I subunit gamma 1)
- DDX39B (DExD-box helicase 39B)
- MXRA8 (matrix remodeling associated 8)
- SLC33A2 (solute carrier family 33 member 2)
- AAMP (angio associated migratory cell protein)
- RAB1B (RAB1B, member RAS oncogene family)
- JADE2 (jade family PHD finger 2)
- TARBP2 (TARBP2 subunit of RISC loading complex)
- DDX23 (DEAD-box helicase 23)
- SLC66A2 (solute carrier family 66 member 2)
- FKBP4 (FKBP prolyl isomerase 4)
- NINJ1 (ninjurin 1)
- BORCS5 (BLOC-1 related complex subunit 5)
- BANF1 (barrier to autointegration nuclear assembly factor 1)
- TAGLN (transgelin)
- NPDC1 (neural proliferation, differentiation and control 1)
- NCOA5 (nuclear receptor coactivator 5)

Link: https://pubchem.ncbi.nlm.nih.gov/compound/177990
